# ZBTB41

Organism: Homo sapiens
Source: CM4AI KOLF21J CRISPRi Gene Perturbation Atlas, Harmonizome

Up-regulated genes (231):
ABCA3, ABCC11, ACKR1, ACTC1, ADAM2, ADARB1, ADRB2, AGTR1, AKR7A3, AMER3, ANKRD36C, ANKRD55, ARFGAP3, ARMS2, ARSH, ARX, ASB14, ASCL3, ASCL5, ATP11A, AZGP1, B3GALT4, BTG4, BTN1A1, C1QTNF7,
C8orf48, C9, CALCA, CAMK2B, CASQ1, CATSPERH, CAV1, CCDC152, CCDC187, CCDC87, CCN3, CCNO, CCR6, CD3E, CDC42EP2, CDCA2, CEACAM21, CELA3A, CGB7, CHCHD3, CHM, CIMAP1B, CLEC4E, CLEC5A, CLEC7A,
COL1A1, COLEC12, CPHXL, CRX, CTAGE15, DAP, DCAF7, DDC, DDT, DERPC, DIRAS3, DKK3, DNAJC5G, DRD2, DSG1, DYNC2I1, EHF, ENDOU, ENTPD3, EOLA1, ERVV-1, EXOC1L, F2, F7, FANCE,
FBXL12, FBXO39, FGF21, FRMD7, GAGE10, GAL3ST2, GATA2, GCC2, GPR183, GPR62, GPS1, GREM1, GSTA1, GSTM5, GTF2A1L, H4C12, H4C14, HABP2, HCN1, HGD, HIPK3, HJV, HLF, HSP90AA1, HTR3C,
IFITM10, IFRD2, IGIP, IL17B, IL17RA, IL1B, ITGB1, ITPKA, IZUMO4, KCNK15, KCNMB1, KCNQ5, KIFC3, KNG1, LBP, LEKR1, LMOD3, LMX1A, LPA, LPAR5, LRRC61, LRRC72, LRRK2, LSP1, LY6S,
LY96, LYVE1, MAGED4, MAPRE2, MAST4, MB, MEAK7, MESP1, MISP3, MT3, MX2, MYOC, NAP1L5, NCF1, NFAM1, NKX3-1, NOTCH1, NOX1, NPIPB9, NTN5, NWD2, NYX, OOSP3, OR56A4, P2RX2,
PAGE4, PALMD, PCDHB6, PCDHGA12, PCNX4, PGBDF, PGLYRP1, PGLYRP2, PHOX2A, PLAAT2, PLK2, POSTN, POTEJ, POU4F1, PPP1R14C, PRAM1, PRSS38, PTH1R, PTH2, PTPRH, RAD1, RAD51AP2, RADX, RASAL2, RLN1,
RNF183, RPL21, RPL9, RPS24, SCML2, SIDT1, SLAMF7, SLC25A31, SLC25A43, SLC35A3, SLC35E3, SLC35G5, SLC38A8, SLC45A2, SLC68A1, SLC6A3, SLFN11, SLIRP, SMPX, SOWAHB, SP140, SPMAP2L, SPNS2, SYCP2, TAS2R50,
TASL, TENT5D, THEM5, TLDC2, TM4SF1, TM9SF1, TMDD1, TMEM151A, TMEM54, TMEM86B, TMEM89, TNFRSF13B, TPSD1, TREH, TREML2, TRPC5OS, TRPV5, TSHZ1, TSLIG2, TWIST1, TXLNB, UGT2B17, UGT2B4, UMAD1, UNC45B,
VCAN, VHLL, VWA2, XCL2, ZCCHC12, ZNF248
